CPC006 MCF7 24H-l-690,488-10.0
Homo sapiens, Enrichr library LINCS L1000 Chem Pert

Set type: genes differentially expressed after treatment with a drug or compound
Resource: https://clue.io/

Up-regulated or higher (140):
- ACAA2 (acetyl-CoA acyltransferase 2)
- ADCYAP1 (adenylate cyclase activating polypeptide 1)
- ADH5 (alcohol dehydrogenase 5 (class III), chi polypeptide)
- AGO2 (argonaute RISC catalytic component 2)
- AKR1C3 (aldo-keto reductase family 1 member C3)
- ALDH18A1 (aldehyde dehydrogenase 18 family member A1)
- AMHR2 (anti-Mullerian hormone receptor type 2)
- AMPD3 (adenosine monophosphate deaminase 3)
- ANGPT2 (angiopoietin 2)
- ANP32A (acidic nuclear phosphoprotein 32 family member A)
- AOX1 (aldehyde oxidase 1)
- AP2S1 (adaptor related protein complex 2 subunit sigma 1)
- APMAP (adipocyte plasma membrane associated protein)
- APOE (apolipoprotein E)
- ARID5B (AT-rich interaction domain 5B)
- ASCL1 (achaete-scute family bHLH transcription factor 1)
- ASMTL (acetylserotonin O-methyltransferase like)
- ASRGL1 (asparaginase and isoaspartyl peptidase 1)
- ATP2B1 (ATPase plasma membrane Ca2+ transporting 1)
- ATP2B2 (ATPase plasma membrane Ca2+ transporting 2)
- ATRX (ATRX chromatin remodeler)
- BHLHE40 (basic helix-loop-helix family member e40)
- C11orf71 (chromosome 11 open reading frame 71)
- C1QA (complement C1q A chain)
- CALM3 (calmodulin 3)
- CAND1 (cullin associated and neddylation dissociated 1)
- CBX3 (chromobox 3)
- CCDC25 (coiled-coil domain containing 25)
- CCL18 (C-C motif chemokine ligand 18)
- CCL25 (C-C motif chemokine ligand 25)
- CCL5 (C-C motif chemokine ligand 5)
- CCND2 (cyclin D2)
- CD244 (CD244 molecule)
- CDC40 (cell division cycle 40)
- CDH3 (cadherin 3)
- CEP76 (centrosomal protein 76)
- CFH (complement factor H)
- COIL (coilin)
- COL16A1 (collagen type XVI alpha 1 chain)
- COLGALT2 (collagen beta(1-O)galactosyltransferase 2)
- COPZ1 (coat protein complex I subunit zeta 1)
- CSN3 (casein kappa)
- CTBS (chitobiase)
- CTNNAL1 (catenin alpha like 1)
- CTSB (cathepsin B)
- DCTD (dCMP deaminase)
- DHRS7 (dehydrogenase/reductase 7)
- DPM2 (dolichyl-phosphate mannosyltransferase subunit 2, regulatory)
- EPS8L1 (EPS8 signaling adaptor L1)
- ESR1 (estrogen receptor 1)
- FAM13B (family with sequence similarity 13 member B)
- FBXL12 (F-box and leucine rich repeat protein 12)
- FGF5 (fibroblast growth factor 5)
- FKBP1A (FKBP prolyl isomerase 1A)
- FOXC2 (forkhead box C2)
- FOXI1 (forkhead box I1)
- GAPDH (glyceraldehyde-3-phosphate dehydrogenase)
- GCLC (glutamate-cysteine ligase catalytic subunit)
- GP2 (glycoprotein 2)
- GPATCH1 (G-patch domain containing 1)
- GPR137 (G protein-coupled receptor 137)
- GPR22 (G protein-coupled receptor 22)
- GREM2 (gremlin 2, DAN family BMP antagonist)
- GRN (granulin precursor)
- GYG2 (glycogenin 2)
- H2BC8 (H2B clustered histone 8)
- HADHA (hydroxyacyl-CoA dehydrogenase trifunctional multienzyme complex subunit alpha)
- HEMK1 (HemK methyltransferase 1, mitochondrial release factors N(5)-glutamine)
- HGD (homogentisate 1,2-dioxygenase)
- HIGD1B (HIG1 hypoxia inducible domain family member 1B)
- HIGD2A (HIG1 hypoxia inducible domain family member 2A)
- HLA-DRB4 (major histocompatibility complex, class II, DR beta 4)
- HNF4A (hepatocyte nuclear factor 4 alpha)
- HNF4G (hepatocyte nuclear factor 4 gamma)
- HOMER2 (homer scaffold protein 2)
- HSP90B1 (heat shock protein 90 beta family member 1)
- ICAM2 (intercellular adhesion molecule 2)
- IDS (iduronate 2-sulfatase)
- IFT81 (intraflagellar transport 81)
- IKBKB (inhibitor of nuclear factor kappa B kinase subunit beta)
- IL17RB (interleukin 17 receptor B)
- IL6ST (interleukin 6 cytokine family signal transducer)
- ILK (integrin linked kinase)
- INHBE (inhibin subunit beta E)
- IQGAP1 (IQ motif containing GTPase activating protein 1)
- IRS4 (insulin receptor substrate 4)
- JPT2 (Jupiter microtubule associated homolog 2)
- KRT5 (keratin 5)
- LAMB4 (laminin subunit beta 4)
- LHCGR (luteinizing hormone/choriogonadotropin receptor)
- LINC01565 (long independently transcribed non-coding RNA 1565)
- LMX1B (LIM homeobox transcription factor 1 beta)
- LST1 (leukocyte specific transcript 1)
- MAT2A (methionine adenosyltransferase 2A)
- MCFD2 (multiple coagulation factor deficiency 2, ER cargo receptor complex subunit)
- MRPL12 (mitochondrial ribosomal protein L12)
- MTHFD2 (methylenetetrahydrofolate dehydrogenase (NADP+ dependent) 2, methenyltetrahydrofolate cyclohydrolase)
- MVB12B (multivesicular body subunit 12B)
- NCKAP1 (NCK associated protein 1)
- NOP14-AS1 (NOP14 antisense RNA 1)
- NRXN2 (neurexin 2)
- NUDT21 (nudix hydrolase 21)
- OPRM1 (opioid receptor mu 1)
- PAX4 (paired box 4)
- PLCE1 (phospholipase C epsilon 1)
- PNP (purine nucleoside phosphorylase)
- PPFIBP1 (PPFIB scaffold protein 1)
- PPP1CA (protein phosphatase 1 catalytic subunit alpha)
- PPP1CC (protein phosphatase 1 catalytic subunit gamma)
- PRPF18 (pre-mRNA processing factor 18)
- PRY (PTPN13 like Y-linked)
- PTK2B (protein tyrosine kinase 2 beta)
- RAD50 (RAD50 double strand break repair protein)
- RNF167 (ring finger protein 167)
- SCYL3 (SCY1 like pseudokinase 3)
- SH3BP5 (SH3 domain binding protein 5)
- SLC25A13 (solute carrier family 25 member 13)
- SLC26A1 (solute carrier family 26 member 1)
- SLC35A3 (solute carrier family 35 member A3)
- SMNDC1 (survival motor neuron domain containing 1)
- SNCA (synuclein alpha)
- SPDL1 (spindle apparatus coiled-coil protein 1)
- STEAP1B (STEAP family member 1B)
- STUM (stum, mechanosensory transduction mediator homolog)
- SYK (spleen associated tyrosine kinase)
- SYNRG (synergin gamma)
- TAF1A (TATA-box binding protein associated factor, RNA polymerase I subunit A)
- TAFAZZIN (tafazzin, phospholipid-lysophospholipid transacylase)
- TBC1D1 (TBC1 domain family member 1)
- TCERG1 (transcription elongation regulator 1)
- TIPARP (TCDD inducible poly(ADP-ribose) polymerase)
- TLCD3A (TLC domain containing 3A)
- TMT1A (thiol methyltransferase 1A)
- TRIM13 (tripartite motif containing 13)
- UBQLN2 (ubiquilin 2)
- ZNF10 (zinc finger protein 10)
- ZNF451 (zinc finger protein 451)
- ZNF768 (zinc finger protein 768)
- ZSCAN5A (zinc finger and SCAN domain containing 5A)
- ZSWIM1 (zinc finger SWIM-type containing 1)

Down-regulated or lower (119):
- AADAC (arylacetamide deacetylase)
- AAGAB (alpha and gamma adaptin binding protein)
- ABCA2 (ATP binding cassette subfamily A member 2)
- ABCA8 (ATP binding cassette subfamily A member 8)
- ABCC6 (ATP binding cassette subfamily C member 6)
- ABCG1 (ATP binding cassette subfamily G member 1)
- ABHD5 (abhydrolase domain containing 5, lysophosphatidic acid acyltransferase)
- ACACB (acetyl-CoA carboxylase beta)
- ACAT1 (acetyl-CoA acetyltransferase 1)
- ACO1 (aconitase 1)
- ACOT13 (acyl-CoA thioesterase 13)
- ACOX1 (acyl-CoA oxidase 1)
- ACRV1 (acrosomal vesicle protein 1)
- AFM (afamin)
- AGA (aspartylglucosaminidase)
- ALPK1 (alpha kinase 1)
- ANXA11 (annexin A11)
- APOE (apolipoprotein E)
- APPBP2 (amyloid beta precursor protein binding protein 2)
- ARID3B (AT-rich interaction domain 3B)
- ASB1 (ankyrin repeat and SOCS box containing 1)
- ATF5 (activating transcription factor 5)
- ATIC (5-aminoimidazole-4-carboxamide ribonucleotide formyltransferase/IMP cyclohydrolase)
- ATP6V0E1 (ATPase H+ transporting V0 subunit e1)
- ATP6V1G1 (ATPase H+ transporting V1 subunit G1)
- BABAM2 (BRISC and BRCA1 A complex member 2)
- BAX (BCL2 associated X, apoptosis regulator)
- BBLN (bublin coiled coil protein)
- BCAR3 (BCAR3 adaptor protein, NSP family member)
- C22orf31 (chromosome 22 open reading frame 31)
- CACFD1 (calcium channel flower domain containing 1)
- CALD1 (caldesmon 1)
- CALML5 (calmodulin like 5)
- CALY (calcyon neuron specific vesicular protein)
- CASP10 (caspase 10)
- CD6 (CD6 molecule)
- CDC37 (cell division cycle 37, HSP90 cochaperone)
- CDS2 (CDP-diacylglycerol synthase 2)
- CEACAM1 (CEA cell adhesion molecule 1)
- CELA2B (chymotrypsin like elastase 2B)
- CENPC (centromere protein C)
- CGREF1 (cell growth regulator with EF-hand domain 1)
- CISD1 (CDGSH iron sulfur domain 1)
- CLPP (caseinolytic mitochondrial matrix peptidase proteolytic subunit)
- CLPX (caseinolytic mitochondrial matrix peptidase chaperone subunit X)
- CNN3 (calponin 3)
- CNTLN (centlein)
- COL5A1 (collagen type V alpha 1 chain)
- COL6A1 (collagen type VI alpha 1 chain)
- CRCT1 (cysteine rich C-terminal 1)
- CREB1 (cAMP responsive element binding protein 1)
- CXCR4 (C-X-C motif chemokine receptor 4)
- CYP11A1 (cytochrome P450 family 11 subfamily A member 1)
- CYP1B1 (cytochrome P450 family 1 subfamily B member 1)
- CYTL1 (cytokine like 1)
- DAXX (death domain associated protein)
- DBI (diazepam binding inhibitor, acyl-CoA binding protein)
- DCAF16 (DDB1 and CUL4 associated factor 16)
- DDX19A (DEAD-box helicase 19A)
- DDX4 (DEAD-box helicase 4)
- DENR (density regulated re-initiation and release factor)
- DNASE2 (deoxyribonuclease 2, lysosomal)
- DPP4 (dipeptidyl peptidase 4)
- DRAM1 (DNA damage regulated autophagy modulator 1)
- DUSP14 (dual specificity phosphatase 14)
- DYNLL1 (dynein light chain LC8-type 1)
- DYRK2 (dual specificity tyrosine phosphorylation regulated kinase 2)
- EGFL6 (EGF like domain multiple 6)
- EGR1 (early growth response 1)
- EML3 (EMAP like 3)
- EXOSC2 (exosome component 2)
- FBRS (fibrosin)
- FBXO5 (F-box protein 5)
- FGFR2 (fibroblast growth factor receptor 2)
- FLOT1 (flotillin 1)
- FZD9 (frizzled class receptor 9)
- GAP43 (growth associated protein 43)
- GART (phosphoribosylglycinamide formyltransferase, phosphoribosylglycinamide synthetase, phosphoribosylaminoimidazole synthetase)
- GPATCH3 (G-patch domain containing 3)
- GRM8 (glutamate metabotropic receptor 8)
- HIVEP2 (HIVEP zinc finger 2)
- HMG20B (high mobility group 20B)
- HS3ST1 (heparan sulfate-glucosamine 3-sulfotransferase 1)
- IL17RC (interleukin 17 receptor C)
- IL1B (interleukin 1 beta)
- ITGB5 (integrin subunit beta 5)
- KCNK15 (potassium two pore domain channel subfamily K member 15)
- KIF25 (kinesin family member 25)
- LAPTM5 (lysosomal protein transmembrane 5)
- LINC00588 (long independently transcribed non-coding RNA 588)
- LYN (LYN proto-oncogene, Src family tyrosine kinase)
- MAMLD1 (mastermind like domain containing 1)
- MBD1 (methyl-CpG binding domain protein 1)
- MINDY1 (MINDY lysine 48 deubiquitinase 1)
- MOG (myelin oligodendrocyte glycoprotein)
- MSH6 (mutS homolog 6)
- MSRA (methionine sulfoxide reductase A)
- NIBAN1 (niban apoptosis regulator 1)
- NOTCH1 (notch receptor 1)
- NPEPL1 (aminopeptidase like 1)
- NTRK2 (neurotrophic receptor tyrosine kinase 2)
- NUP214 (nucleoporin 214)
- NVL (nuclear VCP like)
- P2RY13 (purinergic receptor P2Y13)
- PAK4 (p21 (RAC1) activated kinase 4)
- PGAP4 (post-GPI attachment to proteins GalNAc transferase 4)
- PGRMC1 (progesterone receptor membrane component 1)
- PLA2G15 (phospholipase A2 group XV)
- PRUNE1 (prune exopolyphosphatase 1)
- RALB (RAS like proto-oncogene B)
- RNMT (RNA guanine-7 methyltransferase)
- RRN3 (RNA polymerase I transcription factor RRN3)
- RSU1 (Ras suppressor protein 1)
- SKP1 (S-phase kinase associated protein 1)
- TFDP1 (transcription factor Dp-1)
- TLR4 (toll like receptor 4)
- TMEM109 (transmembrane protein 109)
- TNFRSF11B (TNF receptor superfamily member 11b)
- USP6NL (USP6 N-terminal like)
